Organism: Homo sapiens
Source: Harmonizome dataset LINCS L1000 CMAP Chemical Perturbation Consensus Signatures
Set type: small molecule perturbation
Association: gene-small molecule associations by differential expression of gene following small molecule perturbation
Measurement: gene expression by L1000 assay

Increased expression (225):
CFL1, PDS5B, SLC15A2, ZNF692, TREM1, DOK4, ERBB4, BCL11A, ANGPT1, RASGRP2, RPL7A, PLS1, PLA2G1B, MACIR, RPP38, NLRP3, TSPOAP1, SQOR, KRT24, SYN3, KCNA3, KDM5B, TPM4, C2CD2L, ADISSP,
IGLL1, CAPN1, PADI4, MYT1L, LLGL2, BAHCC1, BSPRY, H2AZ2, DLGAP5, SLC2A1, OXSR1, GATA4, MIR600HG, PHKB, KIAA0586, RPS24, FPR2, LIMK2, TYW2, NEUROD6, PCBP3, ADA, TSPYL5, LNPEP, PAIP2B,
INTS3, VAV3, ATRNL1, HSD17B6, SCAI, LRRC8D, SYCP1, WASF1, PLCL1, P2RX1, WDHD1, MYO5C, NDST3, PRTN3, HSP90AA1, ZER1, TCF21, SCN2A, LSM14B, FRMPD4, MPP1, NUP133, ATP11B, TLR5, RPL39L,
PKD1, MTUS2, ADAMTS7, CCND1, DGKI, STMN2, TARDBP, IL12A, ZNF185, TLN2, CNKSR2, KCNQ1, CAMK2G, DUSP26, FBXO41, VIL1, GGA1, CYB561, DPY19L2P2, IREB2, CYP4B1, MEIS1, SLITRK2, PHACTR1, STIMATE,
VIP, ZNF204P, PPP1R1A, DGKB, CEBPA, DPF3, INA, HIC2, HTR1E, APBB1IP, KCNJ6, CSF3R, RUBCNL, KCNMB1, RRAGA, KCNK5, GFI1B, RFPL1S, PRKCI, GNG3, VIPR1, BID, KIF1A, SRRM1, PID1,
ANKRD46, KCNN2, RFPL3, PPIA, MACROH2A1, GLS2, IDO1, CRISP1, ACYP1, ZNF85, TMEM35A, MPO, ARID3A, DRD1, KIF26B, STK38L, PLPPR2, ARHGEF10L, PITPNM1, MED20, RPL39, SLC1A1, MGAM, ARHGEF18, FBXO34,
DEPTOR, NPY, RPS23, P2RY2, SMC4, VSNL1, ABCC10, LDB3, MORF4L2, MTA1, ZNF493, BSN, TPM2, ARRB2, STK4, MN1, NUDT11, PAFAH1B1, ARMCX4, LEFTY1, INPP5A, MLLT3, DBT, APOBEC3A, FUT9,
KHDRBS2, KLHL9, FHOD3, AGTPBP1, INTS8, GABRA5, LIN28A, TESPA1, CSDC2, SIRPB1, CORT, COL11A1, LMNB1, UGT2B17, PIAS4, GCDH, IL4R, SLITRK3, SNPH, SMG1, GCNT4, IRAK3, RRP1B, EHD1, EHF,
CD177, SNHG14, PIK3R5, PRR5L, IAPP, LAIR1, DNTT, NLGN4X, SCAMP5, EPB41L4B, ATP2B2, PILRA, RPL23A, RPL27A, CALB1, TMEM147-AS1, CNNM1, CDK5R2, FZD5, SRY, TNRC6B, SLC23A2, SLC7A5, ANGEL1, TCEAL2

Decreased expression (228):
TIMP1, FYN, ARHGEF5, TRAF1, MARCHF6, EPS8, CXCL14, RELB, ADAMTS9, CPQ, CD63, BAG1, MDK, CST6, EGFR, GSTT1, CHRNA9, ACVR1, MAP4K1, CITED1, DYNLT3, TNFRSF10B, PROS1, LRP4, CRTAP,
TNN, OSMR, CYP1B1, CFI, CAMK1, TFPI, RAMP3, PHYH, GPR137B, GLB1L, PDCD6, CXCR4, SFRP1, CXCL13, NOD1, IL6ST, MYO6, LIF, MAFF, DUSP14, BIRC3, PIGT, THBS3, RAMP2, ANKLE2,
SCCPDH, MAGED2, PDE1A, PRDM13, SLC38A7, TCTN1, HOXA5, RPL23AP32, PCOLCE, PRKAG1, DCP1A, GEM, TRIM38, CEP112, NFKB1, SULT1C2, GOLM1, F2RL2, CIDEA, GAS7, CTSL, CGA, IL37, ACKR1, CTSK,
C1R, DHX8, APOE, BHLHE40, ABCA12, CLEC3B, ACSM1, MAF, GPRC5B, ABCA5, MEOX1, LANCL2, LAMB2, HLA-C, CREB5, KAZALD1, MEOX2, CPE, CEMIP2, RHOC, SP2, CRY1, AGA, GAGE1, SLC12A7,
NAP1L1, CTNS, SELE, CDK17, TEX28, SVEP1, LIMS3, SUSD5, CD34, ICAM1, CYTH2, PRKAB1, EMID1, NUP88, CYP7B1, DAB2, TLE3, SERPINA3, PLA2G4A, WDR45, PANX1, ITK, HFE, PLA1A, CCL21,
KBTBD2, C22orf31, F2R, DNMBP, DNALI1, RNF24, EIF4A1, ASXL1, CCL2, ABL2, OSBPL1A, TNFRSF9, MMP26, VWF, ACSL3, ALDH1A2, TMT1A, POM121L2, IGF1, GDNF, PIK3C2B, DNAJC10, MGP, CDCA4, NRIP1,
MMP10, PXDC1, MSX1, IFT54, HNRNPA1, SGPL1, YIPF3, SSX1, AGMAT, GJC1, DPP8, TM4SF1, COL9A3, KDSR, DNASE1L1, SNCAIP, IGFBP6, TXNRD3, CHAD, OBP2A, TNMD, TMEM208, TMEM185B, CD36, FMO1,
RNF39, MIA, WAPL, ARHGEF40, C1QL1, CCL19, CD209, DERL2, BTG2-DT, ANXA13, EMP3, BCL2, CLEC2B, RAB11A, ISG20, SNX29, SNHG32, FZD10, CRABP2, STK39, TIMP2, PIK3IP1, PTHLH, KRT33B, PHC2,
GUSB, BRAF, PHF10, SPHK1, YAP1, CPSF6, ROBO1, BDH2, RIPK1, MITF, UGCG, TCHH, BMP2, BMERB1, GBA1LP, TPP1, HLA-B, TPBG, SLC5A4, SCARB2, TSPAN1, CPS1, PIEZO2, TPK1, RRP8,
KLHL36, MDFIC, KDM4D

Gene list: BRD-K11307720
